GSN
Homo sapiens, Harmonizome dataset LINCS L1000 CMAP CRISPR Knockout Consensus Signatures

gelsolin. The protein encoded by this gene binds to the "plus" ends of actin monomers and filaments to prevent monomer exchange. The encoded calcium-regulated protein functions in both assembly and disassembly of actin filaments. Defects in this gene are a cause of familial amyloidosis Finnish type (FAF). Multiple transcript variants encoding several different isoforms have been found for this gene. [provided by RefSeq, Jul 2008] (NCBI Entrez Gene Database, 2934)

Link: https://ncbi.nlm.nih.gov/gene/2934
Set type: gene perturbation
Association: gene-gene associations by differential expression of gene A following perturbation of gene B
Measurement: gene expression by L1000 assay

Increased expression (249):
SRC, FGFR3, AGRN, MEIS2, CHKB, RPS4Y1, FXYD2, FASN, ABCC3, SPRED2, SLC6A8, HNMT, COL5A1, BCAT2, COL4A5, G6PD, CTSH, CALR, CDC42BPB, S100A8, CYTH1, LSS, VCAM1, ANPEP, PLAT,
COL4A6, HMGCS1, ABCC4, LOXL2, PBX1, SLC4A2, EHD2, DLK1, SMTN, LAMA5, C1QB, CENPB, PKM, CXCL9, RTN2, PRKCA, PCGF2, SLC25A1, KANK2, TLN1, STXBP2, PAN2, TGM2, C1QA, GNA11,
NR2F1, TNS3, SOCS1, RAPSN, RNF19B, CDC42EP3, PLXNB2, EFEMP1, S100A9, ARID1A, AKR1C3, ZNF580, TPSAB1, ITGAE, SIX2, INTS1, GABRE, HS2ST1, ALDH3A1, SLC2A4RG, EPHB2, TGFB1, TNS1, WNT5A, ZNF512B,
FADS1, IGFBP4, LYZ, SUB1, SLC3A1, CPSF1, RRAGA, SETBP1, CD320, RIN2, GSDME, CCL5, EMP3, CCNF, MEX3D, KHSRP, TCTA, PFKM, FCER1G, DMPK, CNN3, RACGAP1, CBX6, OGFOD3, LMNB2,
RBFOX2, TBC1D16, ADAM9, ERBB2, TGFB1I1, SLC24A3, SLIT2, CCL19, MAZ, SCAMP4, SF3A2, RERE, TXLNA, RBPMS, IRS1, GRWD1, UBE2M, KIF20A, IL2RB, XCL1, DAP, SRGN, ADCY1, ZNF185, GRINA,
VWF, ACACA, WT1, RANBP1, SLC27A3, CXCL1, CADPS2, AKR7A2, C7, FAAP100, P3H2, EXOSC4, IL7R, ESPL1, SLC7A8, PLCB3, PDLIM7, NT5DC2, FOXF1, KYNU, RNPS1, SPOCK1, CS, LTBP2, MRPL12,
NUCB1, SOX13, MYCL, GTF3C1, TRIB2, KIF18B, CIT, LPCAT1, SCARA3, LAMB1, APOD, PLPP3, BIRC5, SMARCA4, SQLE, MCM5, POLR2E, TBCD, STRN4, GALNT10, THOC6, TRIP10, DMXL2, SREBF2, RXRA,
SPART, SLC75A1, NINL, SLCO2B1, TTC38, PLK1, GTPBP1, XPO7, MAGED1, SMAD6, RNF43, TIMP3, PLXNA1, WBP2, HCLS1, CTBP1, SLC37A4, ALDH4A1, TTC3, PTK7, NXN, VARS1, MED22, LRP1, KIF4A,
ATP6V1D, TSPAN12, DGS2, SMG7, AQP3, AKR1B1, DGKD, TSPAN4, CAMK1, SAFB2, LDOC1, EIF3B, CST7, ACADVL, LGR4, TSPAN9, SDC3, CDH11, BMI1, ARHGAP33, CENPT, LBR, PMF1, CD40, SEMA3F,
DLGAP4, NBL1, NEIL3, DNMT1, NYNRIN, GSPT1, GGA1, MGRN1, VEGFB, THAP11, EXOC7, GCLC, LGALS2, EHBP1L1, TNK2, AURKA, CDC42EP4, TK1, ATP1B1, TGFBI, DDAH1, CDC45, TLE2, MTA1

Decreased expression (250):
ASS1 CHAC1 F2RL1 GPM6B SCGB2A1 THBS2 TEX10 KRT19 SLC38A2 CDH1 EPCAM ESRP1 SFRP4 SLPI TAC1 DCN KLF5 LUM ADH1B VNN1 CLEC2B NRN1 ABCA8 FABP5 HSD17B2
CLDN7 CRABP1 SLC1A1 ASPN CXCL8 IFI27 ATF3 ISG15 AKAP12 SCGB2A2 LSM5 PERP ESR1 SERPINA3 IFITM1 KLF6 SCGB1D2 AZGP1 POLR2D ISG20 GABRP ATP1B3 CDKN1A ANXA1 TRIM22
ZNF165 MAP7 SH3YL1 KRT23 STK10 EIF5A CLIC5 S100A10 TPD52L1 GNAS EGR3 CLTB HAL CCN2 CADM1 CXADR FXYD3 CCNG1 CRYAB NR4A2 ENPP1 F3 IFIT1 MCL1 CLDN8
CD55 EIF5 SCNN1A TCIM CKS2 PADI2 RAB11FIP1 MEF2C GALNT3 DDIT3 RNF125 CYB5R2 SAT1 WDR7 BMP7 EFNA1 LXN MX1 PLP1 PELI1 MT1H MAP1LC3B PLA2G2A ERP44 CD59
SERINC5 PDIA3 TENT5A SOX17 TACSTD2 PROM1 MT1F ECM1 NMRK1 IFIH1 HSPA1A MT1E CEBPG DSP VPS4B FAR2 SLC2A10 ANK3 ADH1C SLC26A2 FBLN5 BEX4 SLC26A3 MT1X COX7C
TSPAN13 MFAP5 ATP6V1G1 RETREG1 TRIM36 CXCL12 CEACAM1 KLK5 MYO1B PPA1 RPS27L PDCD4 EPB41L4B CDO1 TAGLN2 MT1HL1 CALCA IFI6 GULP1 NT5E SYBU TDRD7 EHHADH FDX1 MS4A12
TPD52 HSPA6 FABP7 PDHX NPIPB3 YWHAZ IL13RA2 TNNC1 S100B ABAT WARS1 STMN2 DKK3 PHYH GHITM IARS1 CHMP2B MEX3C S100A7 BEX3 RAD23B SERPINA5 TSPAN1 CGRRF1 MECOM
MIA MBL2 UGP2 MT1G ARL6IP5 CARMIL1 TXNL1 NUDT9 RFK ZNF721 RIGI ECM2 SLC35D2 HEXB OPTN CHMP1B AKIRIN1 FRZB FGF1 EEF1D MOAP1 LEFTY1 SEC61B HEBP2 ATP5MG
TCP1 RGS3 ZFAND5 GAP43 CLDN3 ADIRF SERPINB8 HTR2B ADH1A MFAP3L NTRK2 STX7 MKNK2 LRRFIP1 KLK10 HLA-DQA1 IRS2 SP110 PTBP3 GALNT12 SLC17A5 GPR37 KRCC1 H2BC5 AK1
DCHS1 RPS14P3 ZNF91 DSG2 IFI44L ZIC1 COX4I1 MOB4 RUNX1 MRPL18 XIC MARCO HOMER1 SPIN1 MGST3 NRBF2 EHF OGN EGFL6 ERAP2 CNBP BBX ADPRM LGI1 PTS
